Gene list: CPC003 PC3 24H-way 170523-10.0
Species: Homo sapiens
Database: Enrichr library LINCS L1000 Chem Pert
Set type: genes differentially expressed after treatment with a drug or compound
Resource: https://clue.io/

Up-regulated or higher (38):
APOE, C1QA, CCND2, CDH3, CRTC3, CRY2, DBP, FLJ42627, GRID2, GRN, HSD17B11, IFNW1, IGF1R, JMJD7, KIF22, MNAT1, NOTCH1, NOX5, NQO2, NVL, POLR1HASP, PPP1R14B, RAD50, RPA1, SEC63,
STIMATE, TAF1A, VPS26C, XK, ZNF839, ZNF84, ZNF93, ZNHIT1, ZNRF4, ZP2, ZRSR2, ZZEF1, ZZZ3

Down-regulated or lower (27):
FLNB, CNOT4, DPP6, GIP, DICER1, EPRS1, SHLD2, CAPNS1, COBLL1, GUCY1A2, PAFAH1B3, PRKACA, EED, ATG2B, ATP6V1D, LYRM1, H3-3B, BABAM2, ASTN1, CAPRIN1, UBE3B, TMEM242, B4GALT4, EML3, HADHA,
MRPS2, GABRE
